Organism: Homo sapiens
Source: Harmonizome dataset NIBR DRUG-seq U2OS MoA Box Gene Expression Profiles
Set type: drug perturbation
Association: gene-drug perturbation associations by differential expression of gene following drug perturbation
Measurement: gene expression by RNA-seq

Increased expression (24):
- PHPT1 (phosphohistidine phosphatase 1)
- MYL6 (myosin light chain 6)
- HSPB1 (heat shock protein family B (small) member 1)
- KRT17 (keratin 17)
- C19orf33 (chromosome 19 open reading frame 33)
- MFAP2 (microfibril associated protein 2)
- RPS5 (ribosomal protein S5)
- POLR2L (RNA polymerase II, I and III subunit L)
- BCR (BCR activator of RhoGEF and GTPase)
- SYTL1 (synaptotagmin like 1)
- CRYAB (crystallin alpha B)
- GAPDH (glyceraldehyde-3-phosphate dehydrogenase)
- TMSB10 (thymosin beta 10)
- TMSB4X (thymosin beta 4 X-linked)
- RPLP2 (ribosomal protein lateral stalk subunit P2)
- MVP (major vault protein)
- COX8A (cytochrome c oxidase subunit 8A)
- RPL18A (ribosomal protein L18a)
- LBHD1 (LBH domain containing 1)
- LGALS1 (galectin 1)
- LAGE3 (L antigen family member 3)
- VPS28 (VPS28 subunit of ESCRT-I)
- RARRES2 (retinoic acid receptor responder 2)
- S100A9 (S100 calcium binding protein A9)

Decreased expression (74):
- RPL34 (ribosomal protein L34)
- RPL23 (ribosomal protein L23)
- RPS17 (ribosomal protein S17)
- RPL36 (ribosomal protein L36)
- RPL7A (ribosomal protein L7a)
- RPL5 (ribosomal protein L5)
- RPL32 (ribosomal protein L32)
- RPL18 (ribosomal protein L18)
- RPS10 (ribosomal protein S10)
- RPS18 (ribosomal protein S18)
- RPL27 (ribosomal protein L27)
- RPL38 (ribosomal protein L38)
- RPL15 (ribosomal protein L15)
- RPS4X (ribosomal protein S4 X-linked)
- RPL6 (ribosomal protein L6)
- RPL35 (ribosomal protein L35)
- CCT7 (chaperonin containing TCP1 subunit 7)
- RPL9 (ribosomal protein L9)
- RPS3 (ribosomal protein S3)
- RPS8 (ribosomal protein S8)
- RPL37 (ribosomal protein L37)
- RPS7 (ribosomal protein S7)
- RPL7 (ribosomal protein L7)
- RPS3A (ribosomal protein S3A)
- RPL31 (ribosomal protein L31)
- CCNO (cyclin O)
- MRPL13 (mitochondrial ribosomal protein L13)
- RPS14 (ribosomal protein S14)
- RPS24 (ribosomal protein S24)
- RSL24D1 (ribosomal L24 domain containing 1)
- RPS6 (ribosomal protein S6)
- RPL10A (ribosomal protein L10a)
- RPL22L1 (ribosomal protein L22 like 1)
- RACK1 (receptor for activated C kinase 1)
- GMDS (GDP-mannose 4,6-dehydratase)
- GALNT14 (polypeptide N-acetylgalactosaminyltransferase 14)
- EEF2 (eukaryotic translation elongation factor 2)
- CCT4 (chaperonin containing TCP1 subunit 4)
- RAC2 (Rac family small GTPase 2)
- RPL39 (ribosomal protein L39)
- CRLF1 (cytokine receptor like factor 1)
- CYSTM1 (cysteine rich transmembrane module containing 1)
- ACSF3 (acyl-CoA synthetase family member 3)
- FBN2 (fibrillin 2)
- KIF9 (kinesin family member 9)
- KLHL18 (kelch like family member 18)
- TCHP (trichoplein keratin filament binding)
- MRM3 (mitochondrial rRNA methyltransferase 3)
- FLT3LG (fms related receptor tyrosine kinase 3 ligand)
- MIF4GD (MIF4G domain containing)
- RPL26 (ribosomal protein L26)
- DHX32 (DEAH-box helicase 32 (putative))
- ZSWIM8 (zinc finger SWIM-type containing 8)
- ZNF528 (zinc finger protein 528)
- RPL3 (ribosomal protein L3)
- LRRC58 (leucine rich repeat containing 58)
- RPL8 (ribosomal protein L8)
- COQ10A (coenzyme Q10A)
- RPL17-C18orf32 (RPL17-C18orf32 readthrough)
- RBM19 (RNA binding motif protein 19)
- RAB13 (RAB13, member RAS oncogene family)
- SIDT2 (SID1 transmembrane family member 2)
- ELMO3 (engulfment and cell motility 3)
- RPS15A (ribosomal protein S15a)
- TULP4 (TUB like protein 4)
- TEAD3 (TEA domain transcription factor 3)
- CEP250 (centrosomal protein 250)
- FZD5 (frizzled class receptor 5)
- COL13A1 (collagen type XIII alpha 1 chain)
- TMEM128 (transmembrane protein 128)
- NABP1 (nucleic acid binding protein 1)
- CPTP (ceramide-1-phosphate transfer protein)
- KHK (ketohexokinase)
- RPL11 (ribosomal protein L11)

Gene list: AD-43-EQ11_10uM
Dose=10uM, 5-[(dimethylamino)methyl]-2-[(1S)-1-(4-ethoxy-5-fluoropyridin-2-yl)ethyl]-7-[[2-(methylamino)imidazol-1-yl]methyl]-3,4-dihydroisoquinolin-1-one (Novartis, 156069299)
Link: https://pubchem.ncbi.nlm.nih.gov/compound/156069299
